Organism: Mus musculus
Source: BioGRID ORCS
Library: Targeted epigenetic regulator library  (Wong, 2019) (CRISPRn, knockout, Cas9)
Format: in vivo, phenotype screen
Genes scored: 727
Analysis: MaGeCK
Hit criterion: Score.2 (p-Value) < 0.05 OR Score.4 (p-Value) < 0.05
Study: Li F (2019), PMID 31744829

Hits (75):
- Aurkb (aurora kinase B): MaGeCK Score 0.00012
- Crebbp (CREB binding protein): MaGeCK Score 0.000263
- Brd4 (bromodomain containing 4): MaGeCK Score 0.000482
- Suz12 (SUZ12 polycomb repressive complex 2 subunit): MaGeCK Score 0.000534
- Nsd2 (nuclear receptor binding SET domain protein 2): MaGeCK Score 0.000706
- Zmynd8 (zinc finger, MYND-type containing 8): MaGeCK Score 0.000767
- Mier1 (MEIR1 treanscription regulator): MaGeCK Score 0.000792
- Cdc5l (cell division cycle 5-like): MaGeCK Score 0.000837
- Chd1 (chromodomain helicase DNA binding protein 1): MaGeCK Score 0.00124
- Dpf2 (double PHD fingers 2): MaGeCK Score 0.00161
- Csf3 (colony stimulating factor 3 (granulocyte)): MaGeCK Score 0.0018
- Morf4l1 (mortality factor 4 like 1): MaGeCK Score 0.00224
- Ptger3 (prostaglandin E receptor 3 (subtype EP3)): MaGeCK Score 0.00231
- Phf20 (PHD finger protein 20): MaGeCK Score 0.00246
- Alg13 (asparagine-linked glycosylation 13): MaGeCK Score 0.00264
- Brd9 (bromodomain containing 9): MaGeCK Score 0.00285
- Kat8 (K(lysine) acetyltransferase 8): MaGeCK Score 0.0029
- Rnf40 (ring finger protein 40): MaGeCK Score 0.00314
- Terf2 (telomeric repeat binding factor 2): MaGeCK Score 0.0032
- Elp3 (elongator acetyltransferase complex subunit 3): MaGeCK Score 0.00334
- Ncoa3 (nuclear receptor coactivator 3): MaGeCK Score 0.00474
- Mideas (mitotic deacetylase associated SANT domain protein): MaGeCK Score 0.00478
- Mecp2 (methyl CpG binding protein 2): MaGeCK Score 0.00481
- Alkbh1 (alkB homolog 1, histone H2A dioxygenase): MaGeCK Score 0.00487
- Chaf1b (chromatin assembly factor 1, subunit B): MaGeCK Score 0.0049
- Map3k7 (mitogen-activated protein kinase kinase kinase 7): MaGeCK Score 0.00551
- Cbx5 (chromobox 5): MaGeCK Score 0.00575
- Gars1 (glycyl-tRNA synthetase 1): MaGeCK Score 0.00615
- Satb1 (special AT-rich sequence binding protein 1): MaGeCK Score 0.00617
- Atad2b (ATPase family, AAA domain containing 2B): MaGeCK Score 0.00626
- Prdm5 (PR domain containing 5): MaGeCK Score 0.00662
- Tgfb3 (transforming growth factor, beta 3): MaGeCK Score 0.00683
- Chmp4b (charged multivesicular body protein 4B): MaGeCK Score 0.00724
- Taf9 (TATA-box binding protein associated factor 9): MaGeCK Score 0.00731
- Kdm4c (lysine (K)-specific demethylase 4C): MaGeCK Score 0.00765
- H2-Aa (histocompatibility 2, class II antigen A, alpha): MaGeCK Score 0.00765
- Eif6 (eukaryotic translation initiation factor 6): MaGeCK Score 0.0081
- H2-Ab1 (histocompatibility 2, class II antigen A, beta 1): MaGeCK Score 0.00843
- Angpt2 (angiopoietin 2): MaGeCK Score 0.00868
- Sp140 (Sp140 nuclear body protein): MaGeCK Score 0.0087
- Prmt1 (protein arginine N-methyltransferase 1): MaGeCK Score 0.00876
- Dmtf1 (cyclin D binding myb like transcription factor 1): MaGeCK Score 0.00892
- Hdac3 (histone deacetylase 3): MaGeCK Score 0.00918
- Ehmt1 (euchromatic histone methyltransferase 1): MaGeCK Score 0.00959
- Rps17 (ribosomal protein S17): MaGeCK Score 0.0133
- Tnrc18 (trinucleotide repeat containing 18): MaGeCK Score 0.0157
- Kdm2a (lysine (K)-specific demethylase 2A): MaGeCK Score 0.0314
- Clock (clock circadian regulator): MaGeCK Score 0.0394
- Nfkb2 (nuclear factor of kappa light polypeptide gene enhancer in B cells 2, p49/p100): MaGeCK Score 0.0488
- Mael (maelstrom spermatogenic transposon silencer): MaGeCK Score 0.0552
- Rere (arginine glutamic acid dipeptide (RE) repeats): MaGeCK Score 0.0603
- Hmg20b (high mobility group 20B): MaGeCK Score 0.232
- Smyd4 (SET and MYND domain containing 4): MaGeCK Score 0.27
- Nos2 (nitric oxide synthase 2, inducible): MaGeCK Score 0.321
- Phf11d (PHD finger protein 11D): MaGeCK Score 0.365
- Ccr4 (C-C motif chemokine receptor 4): MaGeCK Score 0.384
- Smarca4 (SWI/SNF related, matrix associated, actin dependent regulator of chromatin, subfamily a, member 4): MaGeCK Score 0.394
- Arid4a (AT-rich interaction domain 4A): MaGeCK Score 0.423
- Snai1 (snail family zinc finger 1): MaGeCK Score 0.435
- Cd74 (CD74 antigen (invariant polypeptide of major histocompatibility complex, class II antigen-associated)): MaGeCK Score 0.474
- Nfs1 (nitrogen fixation gene 1 (S. cerevisiae)): MaGeCK Score 0.475
- Jak2 (Janus kinase 2): MaGeCK Score 0.503
- Ash2l (ASH2 like histone lysine methyltransferase complex subunit): MaGeCK Score 0.505
- Eif3b (eukaryotic translation initiation factor 3, subunit B): MaGeCK Score 0.544
- Apc (APC, WNT signaling pathway regulator): MaGeCK Score 0.64
- Prpf19 (pre-mRNA processing factor 19): MaGeCK Score 0.677
- Pdcd1 (programmed cell death 1): MaGeCK Score 0.773
- Vegfc (vascular endothelial growth factor C): MaGeCK Score 0.79
- Nf1 (neurofibromin 1): MaGeCK Score 0.851
- Cd276 (CD276 antigen): MaGeCK Score 0.873
- Nf2 (neurofibromin 2): MaGeCK Score 0.923
- Tsc1 (TSC complex subunit 1): MaGeCK Score 0.973
- Pten (phosphatase and tensin homolog): MaGeCK Score 0.976
- Fbxw7 (F-box and WD-40 domain protein 7): MaGeCK Score 0.986
- Hif1a (hypoxia inducible factor 1, alpha subunit): MaGeCK Score 0.991

Screen: Cancer cell response to immune response in KP-Cas9-Clone 7
Cells: KP-Cas9-Clone 7 (Lung Cancer Cell Line)
Setup: Implantation to Mouse Model, 24 Days
Phenotype: tumorigenicity
